# Gsk 24 Hrs Weeks GSE114267 5

Organism: Homo sapiens
Source: Enrichr library RNAseq Automatic GEO Signatures Human
Set type: genes differentially expressed between conditions of a GEO RNA-seq study

Up-regulated or higher (250):
ABCA12, ABCC4, ABHD2, ABTB2, ACADVL, ADCY9, AHNAK2, ALAS1, ALDH3A2, ALDH3B2, ALS2CL, AMD1, ANGPT2, AP000769.1, ARHGAP26, ARHGAP29, ARHGEF12, ASPH, ASS1, ATP2B1, ATP8B1, B2M, BCAP29, BCL6, BIRC3,
BIRC6, BMPR1B, BTG1, CA12, CALM1, CALR, CCL2, CCL20, CD24, CD68, CDK19, CDKN1A, CERS6, CES1, CES3, CHD4, CLDN12, CLDN4, CLIC1, CLTC, CLU, COL18A1, COL5A1, COXFA4L2, CP,
CPD, CTBP2, CTNND1, CTTN, CXCL8, CYLD, CYP3A5, DENND5A, DHRS3, DIO3, DNAJC12, DUSP5, DYNC1H1, EFNA5, EGFR, ELF3, EML4, ENC1, ENO1, ERN1, EXPH5, FAT1, FCGBP, FEZ1, FGFRL1,
FKBP1A, FN1, FRK, FRY, FTH1, GABARAPL1, GALNT10, GALNT7, GBP2, GCLC, GCLM, GDF15, GLO1, GLUL, GOLGA8A, GTPBP2, GUCY1A1, HERC2P2, HES1, HLA-A, HLA-B, HLA-C, HSP90AB1, HSP90B1, HSPB1,
HSPD1, ICOSLG, IFI6, IFNGR1, IGFBP3, IL32, INSR, IQGAP1, IQGAP2, IRAK2, ITGAV, ITPR1, ITPR3, ITPRID2, JMJD1C, JUNB, KCNS3, KDM5B, KMT2C, LAMC1, LCN2, LCP1, LGALS3BP, LHFPL2, LIMCH1,
LMAN1, LPP, MACF1, MALT1, MAN1A1, MAP1B, MAP2, MGAT5, MMP7, MPZL1, MSN, MT-CO1, MT-CO3, MTRNR2L1, MTRNR2L10, MTRNR2L12, MTRNR2L4, MTRNR2L6, MTRNR2L8, MYH9, MYO1B, NDUFV2, NFKB1, NFKB2, NFKBIA,
NFKBIZ, NFRKB, NOS3, NQO1, NSFL1C, NUDT4, NUDT8, ODR4, OPTN, PCDH11Y, PDLIM5, PDZK1IP1, PERP, PFKL, PGAM1, PIGR, PLA2G2A, PLA2G4A, PLCG2, PLLP, PLXDC2, PPP2R2A, PRDX1, PRKAA1, PRKDC,
PRUNE2, PSMA6, PSME1, PSME2, PSME4, PYGB, REEP3, RELN, RHOV, RIMBP3C, RNF19A, RNF213, RP11-124L9.2, RPS27L, RRM2B, SAT1, SDC1, SDC4, SDCBP2, SEMA3C, SERINC2, SERPINB7, SESN3, SETX, SH3PXD2A,
SHROOM3, SIPA1L2, SLC12A2, SLC16A3, SLC37A1, SLC44A4, SLC9A7, SLFN5, SOD2, SQOR, SQSTM1, SRD5A3, ST3GAL1, STT3A, SYT7, SYTL2, TBL1XR1, TFPI, TFRC, THBS1, TLE1, TMEM165, TMEM45B, TNFAIP3, TNFRSF12A,
TNFRSF21, TNFSF15, TNIP1, TPR, TRIM44, TUBA1B, TUBA1C, TXNRD1, TYMP, UAP1, UBB, UBR4, UBR5, USP54, USP9X, VGLL4, VIM, VMP1, XBP1, ZC3H12A, ZC3H12C, ZC3HAV1, ZNF217, ZNF75A, ZNFX1

Down-regulated or lower (250):
AARS1, AC010970.2, ACKR3, ACLY, ACSL1, ACTG1, ADCY1, ADM2, ADRA2A, AIDA, APEX1, AR, ARG2, ARHGDIA, ARHGEF26, ASNS, ATIC, ATN1, ATP11A, ATP1B1, ATP5F1B, ATP6V0E2, ATXN7L3B, BAHCC1, BTF3,
C19orf48P, C1orf116, CALD1, CAMKK2, CCDC85B, CCNI, CD81, CHD3, CKB, CLSTN1, COPS6, CPNE3, CSNK1D, CTB-63M22.1, DDIT4, DENND1A, DHRS7, ECH1, EEF1A1, EEF1A1P5, EEF1A2, EEF1G, EEF2, EIF1, EIF3C,
EIF3F, EIF4B, EIF5A, EPPK1, ERBB2, FAAH, FADS2, FASN, FBXL17, FTL, FUS, GATA2, GNAS, GPI, GRB10, GRINA, H1-10, H1-4, HCFC1, HLA-V, HMGN2, HNRNPA1, HNRNPA2B1, HNRNPM, HNRNPUL2-BSCL2,
HOXB13, HSPA5, IER2, ILF3, IMPDH2, INSIG1, IRF2BPL, ITPK1, IVD, KCTD15, KDM6B, KEAP1, KHDRBS1, KHSRP, KIF1C, LARP1, LDHA, LOC102724560, LRRC75A, LRRN1, MARCKSL1, MAZ, MBD3, MED16, METRN,
MID1IP1, MIDN, MLLT1, MLST8, MLXIP, MT-CYB, MT-ND4, MXD4, NAP1L1, NCOR2, NETO1, NFIC, NFIX, NIPSNAP3A, NOP53, NRP1, NUCLEOLIN, NUMA1, NUP93, ODC1, PABPC1, PAK4, PCBP1, PCBP2, PCK2,
PDCD4, PEG3, PEX10, PHGDH, PIK3R1, PITX1, PKNOX2, PLEKHH1, PPDPF, PPP3CA, PRAC1, PRPF19, PRR12, PRRC2A, PRRC2B, PSAT1, PSD4, PSMC5, PTMS, PTPA, PTPRF, RAB11B, RACK1, RAI1, RAMP1,
RASSF3, RDH11, RNF187, RNPEPL1, RPL10, RPL10A, RPL12, RPL13, RPL13A, RPL14, RPL15, RPL18, RPL18A, RPL19, RPL23A, RPL27A, RPL28, RPL29, RPL3, RPL35, RPL36, RPL37A, RPL3P4, RPL4, RPL41,
RPL41P2, RPL5, RPL7, RPL7A, RPL8, RPLP0, RPLP1, RPLP2, RPS11, RPS12, RPS14, RPS15, RPS16, RPS18, RPS19, RPS2, RPS21, RPS28, RPS2P5, RPS3, RPS3A, RPS4X, RPS5, RPS6, RPS7,
RPS8, RPS9, RPSA, SACK1H, SCAMP4, SELENBP1, SERPINB6, SESN1, SEZ6L2, SINHCAFP3, SKI, SLC1A5, SLC22A3, SLC25A5, SLC25A6, SLC2A4RG, SLC30A4, SLC6A8, SLC7A1, SOX12, SPATA20, SPON2, SPTBN2, SREBF2, STC2,
SUSD6, TBC1D9B, THRB, TLE3, TM7SF2, TMEM129, TNFRSF19, TNRC18, TOP1, TPT1, TRIM28, TTYH3, TXNIP, UBQLN2, UBTF, USP22, VPS4A, VPS51, WASF2, WDR6, WIZ, ZFHX3, ZNF358, ZNF512B, ZPR1

Study: GSE114267
